# MGS1185 Murine age10wk gastroc PGC1a KO v WT GSE52550

Organism: Mus musculus
Source: Enrichr library SysMyo Muscle Gene Sets
Set type: genes differentially expressed in disease samples or models against controls
Resource: http://sys-myo.rhcloud.com/

Up-regulated or higher (90):
1110046J04Rik, 1700001O22Rik, 1700007L15Rik, 1810044D09Rik, 2310015K22Rik, 2310043L19Rik, 5730419F03Rik, Afap1l1, Agt, Akip1, Arhgap35, Arrb1, Aurka, Bcl7c, Bex1, Bmp8a, Camsap1, Cand2, Casp12, Cd24a, Cd55, Cirbp, Copg2, Creld1, Crlf2,
Cst6, Ctps1, Ctxn3, Dennd1a, Dlgap4, Fbp2, Gadl1, Gamt, Gstm4, H2bc4, H3c15, H4c9, Hcfc1r1, Hsd17b7, Hspa1a, Hspa1l, Hspa2, Il1r1, Kif5b, Lgals1, Lonrf1, Lrfn3, Lrp4, Gck, Mapt,
Musk, Neto2, Nos1, Npnt, Odc1, P2ry6, Pcnx4, Pcp4l1, Phkb, Pip4p2, Pknox1, Plekhb1, Plekho1, Pnck, Prkag2, Prop1, Prss55, Prune2, Ptpn21, Reep1, Relb, Rpp25l, Samd8, Scx, Serpinb6a,
Slc47a1, Slc7a2, Smad2, Smyd2, Sppl2a, St13, Tceal8, Tinag, Tph1, Ttyh2, Tulp4, Ube2g2, Vcl, Wls, Yap1

Study: GSE52550
